Identifying Calcium Channel Blocker GSE129793 2
Homo sapiens, Enrichr library RNAseq Automatic GEO Signatures Human

Study: GSE129793
Set type: genes differentially expressed between conditions of a GEO RNA-seq study

Up-regulated or higher (250):
CAMK4, CTD-3006G17.2, CNTNAP3P2, DNAI7, AL023806.1, RP11-44F14.1, RPS2P45, IFT81, PARD3B, NRP2, PCDHB3, ABHD14A-ACY1, SFT2D2, S100A8, HELZ, SVEP1, INO80D, ATXN7L1, PCDHGA12, RP11-274B21.3, NKD1, PAN3, SPDYE16, ZNF561, DOCK1,
LRP5L, NPIPB4, ZNF846, REL, CXCR2, FAR2P1, LILRB4, HTN1, BAZ2B, RPAP2, GRM3, PARP11, CTC-281F24.5, CCDC125, ANKRD36C, PABPC1L, XRN1, SLC12A6, DDX50P1, NBPF1, ZRANB3, NKX3-1, KRT18P60, CYP27C1, SNCAIP,
BRWD1, AL136097.1, FAT4, LRG1, UVSSA, NFAT5, ARMH1, IGFL4, OR7D2, SPOPL, TDRD7, NPAP1, HERC6, MINDY2, ADAMTSL3, ZNF471, ANKRD36, TENM1, CEP126, PPFIBP1, CCDC144BP, ASTN2, A2M, BTNL9, ZC3H12B,
NLGN4X, BLOC1S6, NOPCHAP1, C1S, LCOR, RP11-2C24.9, LRRK1, CMSS1, ITGB4, GTF2IP20, RNF213, LONRF2, SORCS3, RAD18, CLDN20, ABCC8, ZBTB37, ZNF221, BICD1, CD37, GP6, TNR, GPR75, TTLL3, CNTNAP3B,
ARFGEF3, AC008072.1, CARD6, MIPOL1, RRP15, HSD17B2, ACP7, SLC7A8, FOXN2, CYP3A5, CSMD1, ZC3H11D, KPNA5, RBM43, FAM20A, ODAD2, PTPN12, ZHX1, DIP2C-AS1, CATSPERG, TRIM4, MYORG, GRAMD2A, DMAC2L, H3P16,
LPP, ALPK1, AKR1C3, EPHB6, SCNN1G, CEP15, SACK1B, ROBO1, ZNF470, CACNA1A, TAS2R4, THUMPD1, EFCAB10, SLF2, SLIT3, MANEAL, SLC15A2, RP11-793H13.10, SLITRK5, ZFP62, LNX2, ZHX2, PSTK, NUTM2B, NBPF20,
RP11-113D6.10, PCDHA13, RP4-800G7.2, DCLK3, ITPR1, ZNF780A, GALR1, TMEM54, ITIH5, PDE4B, HAP1, TMPPE, ANKRD44, REV3L, ZNF519, PCDHB14, ZNF714, GAPDHP42, ZNF26, FREM2, RP11-15J10.8, CRISPLD2, RP11-134F2.8, TBC1D8B, SLC19A3,
AADAT, FAM171B, RDH10, MAF, P2RY1, CHRNA7, AMOTL1, CEACAM19, ZNG1F, SEMA6A, NFIA, CSRP2, C10orf67, CH17-5A7.1, MTSS1, VCPKMT, PLXNC1, NPIPB5, KRT4, HIF1A, CYP4F3, ULK4, CSNK2A3, TRPM6, SRD5A1,
POU5F2, LINC00431, RP11-468E2.1, MPV17L, PCDHGA9, RP11-380G5.3, LRRC7, ZBED5, UNC5D, BMS1P1, CICP27, KYNU, SPAAR, PIKFYVE, RP11-347C12.1, ZNF658B, CDC42BPA, ROBO2, ZNF235, ATXN3, RAB43P1, LRRC66, SPDYE10, PTPRK, GPLD1,
BEAN1, TBC1D32, PRR14L, SKINT1L, RIC3, SSTR2, ADAMTS9, TET3, TMEM218, GPR27, CCL22, PPM1L, PCDHA3, RP11-98J23.1, AGO3, POU2F1, RP11-381O7.3, EIF2AK2, TRERF1, ZNF180, ZNF37A, VPS13C, PCDHA5, BMPR2, KDM5A

Down-regulated or lower (250):
JUND, VEGFB, LMOD2, JUN, NDUFV1, WIPF3, RTL9, PTH1R, FAM131C, ZBTB7B, PAQR8, RBPMS2, GPR22, C1QTNF1, GDF2, TACC3, SPRYD3, DLAT, RASL10A, VIPR2, PBK, GPAT3, ADPRHL1, PROB1, SLMAP,
CNOT11, MCRIP2, PRDX2, LRRFIP1, CTC-435M10.3, SUCLG1, ESRRA, EEF1A2, LSMEM2, RNASEK, ARHGAP45, REC8, LRRC20, MFGE8, VDAC1, HOPX, ZNF622, BAG3, SCAMP3, GYG1, SLC39A13, TMEM176A, HSPB6, DNAH2, PPP1R35,
PPIF, SYNDIG1, GBE1, MGLL, KRABD3, TMC6, MGST3, ATP5F1D, SLC67A1, FABP3, MFN2, RRAD, ALDOA, IDH3A, ADIPOR1, ARID5A, MRPL34, MASP1, UBE2S, DNPEP, CIB2, CCNI, TUBA1C, PIM1, TPI1,
ENO2, ATP5F1B, TMUB1, BAG1, COX6A2, RXRG, EHD4, PDXP, HMGA1, PFKP, MDH2, RP11-435I10.4, MELTF, CYB5R1, CYCS, CHCHD10, FMN1, ATP5MC1, ADAMTSL5, CORO6, C11orf96, GPI, MTFP1, UBE2T, H2BC21,
MYCN, LIN9, H2AC18, ACTN2, CLCNKB, C10orf71, SAMD4A, TRAPPC9, MPC1, RCAN2, COL21A1, SLC6A8, TRNP1, ATF3, SPINT1, LMTK3, TRAK1, UBALD2, P3H2, PLPP7, IER5, IDH2, GBA2, RP5-1187M17.10, YBX3,
SPECC1L-ADORA2A, TXNIP, RP11-438J1.1, MIXL1, TMTC1, ESRRB, RAB11FIP5, GYS1, NR4A1, WIPI1, CSRP3, LONP1, HSPB7, ZNF710, TOMM40, DTNA, NDUFB10, FGF1, PPP1R3D, IRF2BP2, RPL39L, DYNC1LI1, ARF1, DNAAF3, SDHA,
CDKN1A, ASAH1, H1-10, APOA1, COX5A, SH3TC1, MYPN, BZW2, PHACTR3, DAPK3, MXD3, TIMM21, MMP23B, DUSP26, MRPL15, RP11-574F21.3, COX8A, PPP1R3G, MAP1LC3A, CAMK2B, GAPDH, NRAP, HCCS, SLC39A14, NUDT22,
CASQ1, KCNJ4, CAVIN2, PLCL2, PHF1, CES2, TCAP, GPX1, GOT1, GLP1R, KCNT1, PKN3, LZTS1, CLDN6, MSI1, PKM, MACROD1, ST8SIA5, VDAC2, STBD1, PTPRH, NTMT2, ACADS, TUBB4B, TNFRSF6B,
GM2A, MYOZ1, SAP30, DMTN, SLC12A7, MRPL12, DUSP3, ANKRD33B, DUSP10, XIRP2, UQCRC1, CD9, GPX3, TOMM40L, GSTM4, TMEM71, TNNI3, SLC25A11, CRAT, INPP4B, RASL12, CALM3, SLC2A2, RHOC, PNKD,
RP11-305M3.2, FBXO2, MRPL2, DIPK1B, SLC25A3, SGCG, GDF11, SLC2A10, RASL10B, TRIP10, CYSTM1, RGS3, ENO3, ST3GAL4, DPYSL4, PGK1, CYP2J2, ACO2, CLCNKA, PPP1R15A, ST6GALNAC4, FAM107A, CTSB, SLC25A4, TNFRSF12A
